Organism: Homo sapiens
Source: Harmonizome dataset CMAP Signatures of Differentially Expressed Genes for Small Molecules
Set type: small molecule perturbation
Association: gene-small molecule associations by differential expression of gene following small molecule perturbation
Measurement: gene expression by microarray

Increased expression (99):
- ACAN (aggrecan)
- ACVR1B (activin A receptor type 1B)
- ADGRG1 (adhesion G protein-coupled receptor G1)
- ALMS1 (ALMS1 centrosome and basal body associated protein)
- ANP32A-IT1 (ANP32A intronic transcript 1)
- ASIC1 (acid sensing ion channel subunit 1)
- ATF7IP (activating transcription factor 7 interacting protein)
- B3GNT3 (UDP-GlcNAc:betaGal beta-1,3-N-acetylglucosaminyltransferase 3)
- BICDL1 (BICD family like cargo adaptor 1)
- BTG2 (BTG anti-proliferation factor 2)
- CCL13 (C-C motif chemokine ligand 13)
- CD248 (CD248 molecule)
- CD3D (CD3 delta subunit of T-cell receptor complex)
- CD48 (CD48 molecule)
- CDK6 (cyclin dependent kinase 6)
- CES3 (carboxylesterase 3)
- CFLAR (CASP8 and FADD like apoptosis regulator)
- COL1A1 (collagen type I alpha 1 chain)
- COL5A2 (collagen type V alpha 2 chain)
- DGKG (diacylglycerol kinase gamma)
- DLK2 (delta like non-canonical Notch ligand 2)
- DNASE1 (deoxyribonuclease 1)
- DOCK5 (dedicator of cytokinesis 5)
- DUSP1 (dual specificity phosphatase 1)
- DVL3 (dishevelled segment polarity protein 3)
- ELAVL3 (ELAV like RNA binding protein 3)
- ELP6 (elongator acetyltransferase complex subunit 6)
- ERP44 (endoplasmic reticulum protein 44)
- EVA1B (eva-1 homolog B)
- FAM174B (family with sequence similarity 174 member B)
- FOS (Fos proto-oncogene, AP-1 transcription factor subunit)
- FOXG1 (forkhead box G1)
- GINS4 (GINS complex subunit 4)
- GNL3L (G protein nucleolar 3 like)
- GPSM3 (G protein signaling modulator 3)
- HFE (homeostatic iron regulator)
- HIVEP3 (HIVEP zinc finger 3)
- HMGCS1 (3-hydroxy-3-methylglutaryl-CoA synthase 1)
- ICA1 (islet cell autoantigen 1)
- IKZF1 (IKAROS family zinc finger 1)
- IRS4 (insulin receptor substrate 4)
- KLHL20 (kelch like family member 20)
- KLHL25 (kelch like family member 25)
- LDB2 (LIM domain binding 2)
- LINC00597 (long independently transcribed non-coding RNA 597)
- LMNB1 (lamin B1)
- LRRC75B (leucine rich repeat containing 75B)
- MEAK7 (MTOR associated protein MEAK7)
- MED25 (mediator complex subunit 25)
- MST1L (macrophage stimulating 1 like (pseudogene))
- MYH14 (myosin heavy chain 14)
- NFKB2 (nuclear factor kappa B subunit 2)
- NPFFR1 (neuropeptide FF receptor 1)
- NR4A1 (nuclear receptor subfamily 4 group A member 1)
- NUDT18 (nudix hydrolase 18)
- OR2B6 (olfactory receptor family 2 subfamily B member 6)
- PCNX1 (pecanex 1)
- PHKA2 (phosphorylase kinase regulatory subunit alpha 2)
- PLD1 (phospholipase D1)
- POU5F1B (POU class 5 homeobox 1B)
- PPP1R10 (protein phosphatase 1 regulatory subunit 10)
- PPP2CB (protein phosphatase 2 catalytic subunit beta)
- PPP2R5A (protein phosphatase 2 regulatory subunit B'alpha)
- PRKACA (protein kinase cAMP-activated catalytic subunit alpha)
- PRKAR1B (protein kinase cAMP-dependent type I regulatory subunit beta)
- PTPN1 (protein tyrosine phosphatase non-receptor type 1)
- PTPN22 (protein tyrosine phosphatase non-receptor type 22)
- RABEP2 (rabaptin, RAB GTPase binding effector protein 2)
- RABGAP1 (RAB GTPase activating protein 1)
- RALGPS2 (Ral GEF with PH domain and SH3 binding motif 2)
- RANBP3 (RAN binding protein 3)
- RARA (retinoic acid receptor alpha)
- RAVER2 (ribonucleoprotein, PTB binding 2)
- RNFT1 (ring finger protein, transmembrane 1)
- RPL18 (ribosomal protein L18)
- SERPINE1 (serpin family E member 1)
- SHFL (shiftless antiviral inhibitor of ribosomal frameshifting)
- SIK3 (SIK family kinase 3)
- SLC5A2 (solute carrier family 5 member 2)
- SLC66A1 (solute carrier family 66 member 1)
- SMARCA4 (SWI/SNF related BAF chromatin remodeling complex subunit ATPase 4)
- SNHG14 (small nucleolar RNA host gene 14)
- SPPL2B (signal peptide peptidase like 2B)
- SPTLC2 (serine palmitoyltransferase long chain base subunit 2)
- STUM (stum, mechanosensory transduction mediator homolog)
- SUZ12P1 (SUZ12 pseudogene 1)
- TBC1D2 (TBC1 domain family member 2)
- TMEM212 (transmembrane protein 212)
- TMLHE (trimethyllysine hydroxylase, epsilon)
- TRBC1 (T cell receptor beta constant 1)
- TSC22D2 (TSC22 domain family member 2)
- TSPAN9 (tetraspanin 9)
- TTLL5 (tubulin tyrosine ligase like 5)
- TULP2 (TUB like protein 2)
- UBQLN4 (ubiquilin 4)
- UNC13A (unc-13 homolog A)
- WASL (WASP like actin nucleation promoting factor)
- ZNF652 (zinc finger protein 652)
- ZNF695 (zinc finger protein 695)

Decreased expression (97):
FAM204A, MAP3K2, IL17RA, LYRM9, SLC12A8, SLC8B1, DYSF, MICAL1, EPHX2, CXXC4, CSTA, TMEM242, PLD3, SLC9A1, FRK, POLR1HASP, H2AC14, CHML, TNRC6B, F3, DNALI1, ARHGDIB, FOXN2, CAMK1, KRT24,
SPRY2, B4GALNT1, OVOL1, KLRG1, HSD17B1, GNG7, FAM76A, C3, HGSNAT, IFT54, CRELD1, DPY19L1P1, MAST3, CNKSR1, RPL13P5, ATP13A2, GADD45G, IFI35, BCORL1, MAP4K2, SLC26A6, TSGA10, TSPYL2, DAPP1, MC1R,
TTBK2, PLEKHA6, MAP1S, ZDHHC14, SLC12A6, MAPK10, PLCD1, HNRNPA3P1, ZNF639, RPL10L, OVGP1, CEP112, TYRP1, NOS1AP, OR7E47P, HDAC5, FMOD, TBL1XR1, AGMAT, H4C5, KRT13, GPR176, ACTL8, TCTN2, DGCR11,
GPATCH3, ABHD14A, ITGA5, CD8A, TARP, GNAZ, RFXAP, FKBP1B, AFF4, ORAI3, EFNA3, MYOZ3, RNF170, NECTIN3, MITF, FAM174C, RHOBTB2, LRRC37A2, THRAP3, KDM7A, C1QTNF3, PLD2

Set: harmalol-2892
